# Darinaparsin_MIA PaCa-2

Organism: Homo sapiens
Source: Harmonizome dataset Tahoe Therapeutics Tahoe 100M Perturbation Atlas
Set type: drug perturbation
Association: gene-drug perturbation associations by differential expression of gene following drug perturbation
Measurement: gene expression by RNA-seq

Darinaparsin perturbation in MIA PaCa-2 cell line (Tahoe Therapeutics)

Increased expression (100):
- HSPA5 (heat shock protein family A (Hsp70) member 5)
- PTMA (prothymosin alpha)
- TMSB4X (thymosin beta 4 X-linked)
- ERRFI1 (ERBB receptor feedback inhibitor 1)
- DST (dystonin)
- TPT1 (tumor protein, translationally-controlled 1)
- MT2A (metallothionein 2A)
- FMNL2 (formin like 2)
- CAPRIN2 (caprin family member 2)
- NPM1 (nucleophosmin 1)
- KLF6 (KLF transcription factor 6)
- HSP90B1 (heat shock protein 90 beta family member 1)
- BIRC3 (baculoviral IAP repeat containing 3)
- KDM3A (lysine demethylase 3A)
- NAP1L1 (nucleosome assembly protein 1 like 1)
- TXNIP (thioredoxin interacting protein)
- RPS8 (ribosomal protein S8)
- FTL (ferritin light chain)
- RPL12 (ribosomal protein L12)
- MT1X (metallothionein 1X)
- HNRNPA2B1 (heterogeneous nuclear ribonucleoprotein A2/B1)
- PRELID2 (PRELI domain containing 2)
- HNRNPH1 (heterogeneous nuclear ribonucleoprotein H1)
- VCL (vinculin)
- ERO1A (endoplasmic reticulum oxidoreductase 1 alpha)
- SQSTM1 (sequestosome 1)
- NAMPT (nicotinamide phosphoribosyltransferase)
- OGA (O-GlcNAcase)
- MT1E (metallothionein 1E)
- PGK1 (phosphoglycerate kinase 1)
- HSP90AB1 (heat shock protein 90 alpha family class B member 1)
- SDC4 (syndecan 4)
- HNRNPU (heterogeneous nuclear ribonucleoprotein U)
- H1-0 (H1.0 linker histone)
- MYH9 (myosin heavy chain 9)
- RPL26 (ribosomal protein L26)
- PARP14 (poly(ADP-ribose) polymerase family member 14)
- EREG (epiregulin)
- AHNAK (AHNAK nucleoprotein)
- ANGPTL4 (angiopoietin like 4)
- OSBPL8 (oxysterol binding protein like 8)
- SPAG9 (sperm associated antigen 9)
- SP100 (SP100 nuclear body protein)
- ADGRG6 (adhesion G protein-coupled receptor G6)
- PPP1R15A (protein phosphatase 1 regulatory subunit 15A)
- EIF4A1 (eukaryotic translation initiation factor 4A1)
- CALM2 (calmodulin 2)
- DDIT4 (DNA damage inducible transcript 4)
- IFIT3 (interferon induced protein with tetratricopeptide repeats 3)
- NUCKS1 (nuclear casein kinase and cyclin dependent kinase substrate 1)
- ANKRD36 (ankyrin repeat domain 36)
- TPI1 (triosephosphate isomerase 1)
- RPL35A (ribosomal protein L35a)
- SPTAN1 (spectrin alpha, non-erythrocytic 1)
- SF3B2 (splicing factor 3b subunit 2)
- RPS12 (ribosomal protein S12)
- PLK2 (polo like kinase 2)
- SYNE2 (spectrin repeat containing nuclear envelope protein 2)
- TMSB10 (thymosin beta 10)
- IQCJ-SCHIP1 (IQCJ-SCHIP1 readthrough)
- EIF4A2 (eukaryotic translation initiation factor 4A2)
- DPYD (dihydropyrimidine dehydrogenase)
- HSPA8 (heat shock protein family A (Hsp70) member 8)
- PLEC (plectin)
- PTPRF (protein tyrosine phosphatase receptor type F)
- ZDHHC14 (zDHHC palmitoyltransferase 14)
- P4HA1 (prolyl 4-hydroxylase subunit alpha 1)
- RPL19 (ribosomal protein L19)
- TPRG1 (tumor protein p63 regulated 1)
- PPFIA4 (PPFI scaffold protein A4)
- BIRC2 (baculoviral IAP repeat containing 2)
- ARL6IP1 (ARL6 interacting reticulophagy regulator 1)
- HIVEP2 (HIVEP zinc finger 2)
- YWHAE (tyrosine 3-monooxygenase/tryptophan 5-monooxygenase activation protein epsilon)
- DDX5 (DEAD-box helicase 5)
- CFLAR (CASP8 and FADD like apoptosis regulator)
- RPS27A (ribosomal protein S27a)
- RPLP1 (ribosomal protein lateral stalk subunit P1)
- TRPM7 (transient receptor potential cation channel subfamily M member 7)
- TAF15 (TATA-box binding protein associated factor 15)
- YWHAZ (tyrosine 3-monooxygenase/tryptophan 5-monooxygenase activation protein zeta)
- RPL13A (ribosomal protein L13a)
- RLF (RLF zinc finger)
- SKP1 (S-phase kinase associated protein 1)
- HLA-E (major histocompatibility complex, class I, E)
- WSB1 (WD repeat and SOCS box containing 1)
- CEP250 (centrosomal protein 250)
- BZW1 (basic leucine zipper and W2 domains 1)
- RPL31 (ribosomal protein L31)
- TFRC (transferrin receptor)
- RPL7A (ribosomal protein L7a)
- CALM1 (calmodulin 1)
- HILPDA (hypoxia inducible lipid droplet associated)
- RPL36 (ribosomal protein L36)
- RAD51B (RAD51 paralog B)
- PTP4A2 (protein tyrosine phosphatase 4A2)
- NASP (nuclear autoantigenic sperm protein)
- CHCHD3 (coiled-coil-helix-coiled-coil-helix domain containing 3)
- ASPH (aspartate beta-hydroxylase)
- RIOK3 (RIO kinase 3)

Decreased expression (100):
GAPDH POTEF TXNRD1 EGR1 HMGA1 GPRC5A PHLDA1 SLC38A2 SRGAP1 EEF2 P4HB UAP1 SLC4A7 GBE1 TAPBP FTH1 LOC112694756 SERPINA3 MYADM ASAP1 CENPF GSK3B RTN4 UACA VIM
PSD3 SCD LOXL2 SHC1 IL1RAPL1 ZFP36L1 PCBP2 WARS1 CNOT1 YEATS2 FNIP1 PABPC1 SEMA3A RAI1 SLCO4A1 SPRY4 ZMYND8 DENND1A MKI67 MCL1 TNFRSF6B BIRC6 TNS3 TIMP2 POM121
ADAM17 USP34 FOSL1 ENO2 MYO10 ACTG1 OSMR PODXL MYC PTK2 KDM4C TFPI ETNK1 FBXO11 CCNL1 IGF2BP3 ANKRD11 TAS2R14 DOCK11 TUBB6 EFNA5 CD44 TMEM41B EHBP1 RASSF8
SLCO1B3 CAPN2 PRRC2B GCNT2 UBE2E3 ZNF644 SFPQ MAP4 FLNB KPNA4 HELZ2 RB1CC1 PUM2 UBXN4 TRIP12 CALD1 UBE2D2 CLTC GART MAP1LC3B ZNF91 BPTF JMJD1C TOP2A LRRC49
